Set: L-Eflornithine (monohydrochloride)_NCI-H460
Species: Homo sapiens
Database: Harmonizome dataset Tahoe Therapeutics Tahoe 100M Perturbation Atlas
Description: L-Eflornithine (monohydrochloride) perturbation in NCI-H460 cell line (Tahoe Therapeutics)
Set type: drug perturbation
Association: gene-drug perturbation associations by differential expression of gene following drug perturbation
Measurement: gene expression by RNA-seq

Increased expression (100):
ASPH, EFNA5, CDH11, NAMPT, MYOF, HSP90AB1, GDA, GAPDH, TRIO, PM20D1, HSP90B1, LIMCH1, GRAMD1B, TXNRD1, KYNU, COL5A2, DST, CXCL8, HSPD1, NEK7, NRCAM, SPTBN1, COL8A1, ELL2, EPB41L3,
PSD3, PDE10A, GBE1, CANX, RASSF8, DCBLD2, NPAS2, CTSC, CENPF, TM4SF1, TOP2A, MKI67, MCL1, SEMA3A, TGFBR1, HNRNPA2B1, DYNC1H1, FNDC3B, SLC39A8, PABPC1, CD109, LDHA, NPM1, MFF, TBC1D8,
UBC, SLC2A3, SLC38A2, PRRC2C, PGK1, ENO1, OGA, SAMD4A, DOCK4, PJA2, CRIM1, IGFBP3, ESYT2, ZEB2, RTN4, PCBP3, TMX4, RGS2, LAMC1, NAP1L1, PPFIBP1, SH3KBP1, SERPINB2, FLNB, CSGALNACT1,
PTGR1, RAB3B, PDGFA, TNPO1, ASPM, COL4A6, ASH1L, COL4A5, APLP2, TFPI2, ITGB1, MGAT5, ENAH, CSNK1A1, PTEN, WWTR1, DNAJC5, CUL4B, ZC3HAV1, BASP1, EEF1A1, ZNF292, BCAR3, EZR, ARHGAP29

Decreased expression (100):
PDE3A, DPP10, CDH13, CD55, TPT1, PLCB1, WARS1, RPL35A, LSAMP, AUTS2, ADGRD1, RPL37A, PTPRM, CADM2, TMSB10, NCKAP5, HLA-B, SOX6, TTC28, PCDH9, XYLT1, ADARB2, DHRSX, RPS21, RPS6,
RPS19, FSTL4, RPLP1, SOX4, RPL34, AEBP2, PRKN, UNC5D, VIM, CAMTA1, RPS24, TENM3, CUX1, RPS28, RPS25, TENM2, PCDH15, CTNND2, RPS10, SQSTM1, PDE1C, LAMA5, SLCO1C1, DENND1A, RPS23,
PAPPA, RANBP17, RPL31, RPS16, RABGEF1, RPL38, KCNMA1, P3H2, OGDH, SVIL, PRSS23, RPS8, SUMF1, C9orf153, ATP1B3, LAMB4, AGAP1, PCDH7, TMEM178B, SHANK2, AADAC, PITPNC1, NALF1, RPS13, RPL9,
RAD51B, RPS17, RPS12, LGALS3, RPL36A, ENO2, ADGRG1, HMGA2, ZBTB20, ASTN2, RAB31, MAF, WNT2B, CLMP, LMNA, RBM47, STEAP1B, PRH1, IGFBP6, KCNE4, OBSCN, PTPRN2, KIAA0825, SEMA3D, FOXK1
